CPC014 VCAP 6H-bl-008-10.0
Homo sapiens, Enrichr library LINCS L1000 Chem Pert

Set type: genes differentially expressed after treatment with a drug or compound
Resource: https://clue.io/

Up-regulated or higher (33):
- ADGRB1 (adhesion G protein-coupled receptor B1)
- AMDHD2 (amidohydrolase domain containing 2)
- APOO (apolipoprotein O)
- ASIC2 (acid sensing ion channel subunit 2)
- ASMT (acetylserotonin O-methyltransferase)
- AZI2 (5-azacytidine induced 2)
- BAHD1 (bromo adjacent homology domain containing 1)
- BAX (BCL2 associated X, apoptosis regulator)
- BCAT1 (branched chain amino acid transaminase 1)
- BCL7A (BAF chromatin remodeling complex subunit BCL7A)
- CAPRIN1 (cell cycle associated protein 1)
- CASP6 (caspase 6)
- CD6 (CD6 molecule)
- CENPM (centromere protein M)
- CEP97 (centrosomal protein 97)
- CPS1-IT1 (CPS1 intronic transcript 1)
- CYP1A1 (cytochrome P450 family 1 subfamily A member 1)
- CYP2A7 (cytochrome P450 family 2 subfamily A member 7)
- DDX19A (DEAD-box helicase 19A)
- DNAH3 (dynein axonemal heavy chain 3)
- DOK4 (docking protein 4)
- DPM2 (dolichyl-phosphate mannosyltransferase subunit 2, regulatory)
- EVA1B (eva-1 homolog B)
- FGF23 (fibroblast growth factor 23)
- GREM2 (gremlin 2, DAN family BMP antagonist)
- HADHB (hydroxyacyl-CoA dehydrogenase trifunctional multienzyme complex subunit beta)
- HRH3 (histamine receptor H3)
- INTS3 (integrator complex subunit 3)
- NPEPL1 (aminopeptidase like 1)
- PLS1 (plastin 1)
- REX1BD (required for excision 1-B domain containing)
- SGF29 (SAGA complex associated factor 29)
- TOR4A (torsin family 4 member A)

Down-regulated or lower (62):
- BEX4 (brain expressed X-linked 4)
- BICD2 (BICD cargo adaptor 2)
- BNIP3 (BCL2 interacting protein 3)
- CAD (carbamoyl-phosphate synthetase 2, aspartate transcarbamylase, and dihydroorotase)
- CYCS (cytochrome c, somatic)
- DLEC1 (DLEC1 cilia and flagella associated protein)
- DNMT1 (DNA methyltransferase 1)
- DTNA (dystrobrevin alpha)
- ECPAS (Ecm29 proteasome adaptor and scaffold)
- EDA2R (ectodysplasin A2 receptor)
- FAH (fumarylacetoacetate hydrolase)
- GABBR2 (gamma-aminobutyric acid type B receptor subunit 2)
- GM2A (ganglioside GM2 activator)
- H2BC8 (H2B clustered histone 8)
- HAVCR1 (hepatitis A virus cellular receptor 1)
- HTR3A (5-hydroxytryptamine receptor 3A)
- IFNAR1 (interferon alpha and beta receptor subunit 1)
- IL22RA1 (interleukin 22 receptor subunit alpha 1)
- IMPDH1 (inosine monophosphate dehydrogenase 1)
- INHBE (inhibin subunit beta E)
- KCNQ2 (potassium voltage-gated channel subfamily Q member 2)
- KHNYN (KH and NYN domain containing)
- KLHL20 (kelch like family member 20)
- LAMB4 (laminin subunit beta 4)
- LHX1 (LIM homeobox 1)
- LIN7A (lin-7 cell polarity scaffold A)
- MPP3 (MAGUK p55 scaffold protein 3)
- MRM1 (mitochondrial rRNA methyltransferase 1)
- MVB12B (multivesicular body subunit 12B)
- NAV2 (neuron navigator 2)
- NENF (neudesin neurotrophic factor)
- NPEPL1 (aminopeptidase like 1)
- NPM1 (nucleophosmin 1)
- NPM3 (nucleophosmin/nucleoplasmin 3)
- NQO2 (N-ribosyldihydronicotinamide:quinone dehydrogenase 2)
- NRG1 (neuregulin 1)
- OPRM1 (opioid receptor mu 1)
- PLSCR2 (phospholipid scramblase 2)
- PPFIBP2 (PPFIB scaffold protein 2)
- PPIA (peptidylprolyl isomerase A)
- PPP1R14B (protein phosphatase 1 regulatory inhibitor subunit 14B)
- PPP4C (protein phosphatase 4 catalytic subunit)
- PRDX3 (peroxiredoxin 3)
- PRX (periaxin)
- PTPRC (protein tyrosine phosphatase receptor type C)
- RBM34 (RNA binding motif protein 34)
- RIMS2 (regulating synaptic membrane exocytosis 2)
- RPA1 (replication protein A1)
- RPL18 (ribosomal protein L18)
- RREB1 (ras responsive element binding protein 1)
- SERPINB13 (serpin family B member 13)
- SLC26A1 (solute carrier family 26 member 1)
- SLC27A3 (solute carrier family 27 member 3)
- SLC29A1 (solute carrier family 29 member 1 (Augustine blood group))
- SLC38A7 (solute carrier family 38 member 7)
- TCF12 (transcription factor 12)
- TCFL5 (transcription factor like 5)
- TM4SF1 (transmembrane 4 L six family member 1)
- VEGFA (vascular endothelial growth factor A)
- WNT7A (Wnt family member 7A)
- WSB2 (WD repeat and SOCS box containing 2)
- ZSCAN32 (zinc finger and SCAN domain containing 32)
